# CPC006 PC3 6H-temsirolimus [ci779]-10.0

Organism: Homo sapiens
Source: Enrichr library LINCS L1000 Chem Pert
Set type: genes differentially expressed after treatment with a drug or compound
Resource: https://clue.io/

Up-regulated or higher (60):
C2CD5 TBC1D1 PKP3 HFE C11orf71 LRPAP1 ICAM2 KIF2C PUF60 WASHC3 ZNF79 CAV2 COMMD4 HIGD1B MAPRE3 CEP72 PGRMC1 CALY PRCP RAC2 IGF2BP2 PTK2B CEP76 ACSF2 KCNH6
CCND2 ZNF783 IGHM FDFT1 DNAJC9 AKAP8L ZNHIT2 CAPN10 ZSCAN12 KIAA0753 CA14 RGS9 DCAF11 NOS3 ADH5 COTL1 GALK1 ATP2C1 HSPG2 ANKMY1 ATP1A1 HIGD2A HDGFL3 MTERF3 KIRREL1
CCDC59 ARHGAP28 ATXN2L APOE ABI2 ITGA2B TANK DECR2 ZNHIT6 SMC1A

Down-regulated or lower (57):
AADAC, ABCF1, ABHD2, ADCY1, AIM2, BABAM2, CASKIN2, CBR3, CCND3, CCPG1, CCT8, CDC42EP4, CDC45, CENPC, CLINT1, CNIH1, COBLL1, COL2A1, COMMD8, CR2, CRYZL1, DAXX, DDX3X, DPP6, DTNB,
DYNLL1, EED, EFCAB11, EGFR, EMP1, EPAS1, EPS8L2, FHL2, FKBP4, GAR1, GFPT1, GFRA2, GPRC5B, H2AC16, HERC6, HMGCS1, HROB, KCNJ12, LINC00652, LPGAT1, LRP10, MAPKAPK2, NUS1P3, OXCT1, PRDX6,
PSG6, PTPRO, RECK, RPN1, SESN1, TIMM9, TUBB6
